GATD3
Homo sapiens, CM4AI KOLF21J CRISPRi Gene Perturbation Atlas, Harmonizome

Up-regulated genes (219):
ABRA, ADAD2, ADAM2, ADGB, ADH1A, AGR3, AIPL1, AMHR2, ANKRD34C, ANKRD39, ART3, ASB5, ATP2A3, ATPAF2, BAHCC1, BAIAP3, BAZ2B, BLTP3A, BPIFA2, BTBD19, C12orf42, C1orf87, C1QL2, C1QTNF9, C2CD4B,
C2orf72, CARD16, CASS4, CBLN3, CCL24, CDH10, CDHR1, CFI, CHRDL2, CIMIP6, CLEC2B, CORO6, CPNE8, CRYBA1, CRYBB3, CYSLTR1, DAO, DDX4, DEDD2, EBF4, EBLN1, EDAR, EDC3, EFEMP2, ELAVL4,
ENTPD7, EPHB3, ERLN, FGF10, FGFBP2, FGR, FIMP1, FLI1, FOXK2, FOXN4, GADD45B, GALNT16, GATA2, GATA5, GCSAML, GGN, GJA9, GJC2, GMFG, GPR62, GRAMD2A, GUCY1A1, H2BC3, H3-7, HAMP,
HAUS5, HHIPL2, HLA-DQB2, HOMER1, HPCAL1, HSPA9, IDO2, IGF2BP1, IGFL3, IL3, IL31RA, IRF3, IRF5, ITCH, ITGA10, ITGB2, ITGB7, IZUMO3, KCNE1, KCNE2, KCNJ10, KCNK16, KIF12, KLHL41, KLK4,
KREMEN2, LAIR1, LCNL1, LITAF, LOC124902436, LRRC10B, LRRN4, LRRN4CL, LY6G5C, MGAM2, MIIP, MIOX, MMP20, MORN5, MPL, MRC1, MS4A12, MSX2, MXRA5, MYF5, MYL7, NEUROD2, NLRP6, NOP2, NPRL3,
NPTN, NR1D1, NTRK1, NUDT18, NUTM2A, OPRK1, OR10AG1, OR10K1, OR2A1, OR2A25, OR52A5, OR8A1, OSER1, PCDHB7, PCDHGA2, PDCL3, PDS5A, PGBD4, PHYHIPL, PLAAT2, PLVAP, PRDM7, PRR16, PRTN3, PSAPL1,
PSD2, PSKH2, PTGDR, PTGS2, PTPN20, PTPRC, PTPRK, RAB12, RABGAP1L, RAC2, RAD52, RBM46, RD3, RGPD4, RGS8, RHOU, RHOV, RNF39, RPE65, RSPH1, RTL8C, RTP4, S100B, SAXO3, SCN4B,
SCNN1B, SEL1L2, SHTN1, SIAH3, SLC6A2, SLC6A20, SMIM22, SPATA22, SPATA31C2, SPDYE2B, SPDYE6, SPINK9, STX16, SULT2B1, SUPT20HL2, TBC1D28, TBX10, TBX15, TBXA2R, TCN1, TCP10L, TCP11L2, TESPA1, TEX48, TG,
TMEM200B, TNFRSF18, TTC24, TTN, TUT4, UPK3A, UTS2R, VPS18, WDR75, WNT2, ZFP36L2, ZFP62, ZMYND11, ZNF250, ZNF44, ZNF512, ZNF516, ZNF726, ZSCAN25
